10-methoxyharmalan-2893
Homo sapiens, Harmonizome dataset CMAP Signatures of Differentially Expressed Genes for Small Molecules

Set type: small molecule perturbation
Association: gene-small molecule associations by differential expression of gene following small molecule perturbation
Measurement: gene expression by microarray

Increased expression (98):
CYP1B1, SGSH, CACNA1H, IFNA7, NRP1, ZNF652, NFASC, PPP2R5B, LILRA6, AHI1, TIAL1, TMPRSS15, ZNF710, GPR135, FBXW12, FLOT1, MAFF, GSTP1, NBEAL2, CACNG1, FGL1, CRTC1, RHOBTB2, RANBP3, VNN2,
EPS8L3, POU4F1, HFE, GNL3L, PRKAR1B, VAMP1, HGF, TACSTD2, PHF20, PCNX1, XIAP, DOK4, MTMR1, ARHGEF28, CYP1A1, CEP41, WNT16, CIDEB, CHRNB2, ACVR1B, PRDM16, SUZ12P1, MXRA8, GRM8, CEACAM4,
PKNOX1, SEMA4D, PATZ1, CLTA, C11orf16, UNC13A, BST2, LOC647070, ZNF484, PRKCE, BORCS6, PDE4C, MUC2, DNM3, SEMA4F, SLC66A3, FOXN3, FADS2, GAB1, ATP6V0A2, CUL3, HMGN5, C22orf46P, KLHL24, TOR4A,
FARP2, RND1, LDB3, COL8A1, LCOR, TRPV1, VCL, FBLN1, ARR3, XDH, NR4A1, CARTPT, GJA8, EFNB3, GP6, FLRT2, PLLP, PLAC4, SLC6A6, THBD, PHF20L1, KCNQ2, ATM

Decreased expression (100):
ABHD3, ACAD10, ADAM15, ANKRD36, ARHGEF1, ATG16L1, B4GALNT1, CAPN15, CCNK, CDR2L, CEP112, CIRSR, CISH, CLCF1, CLN6, CXXC4, CYP4B1, DDIT3, DGAT1, DNAJA4, DNAJC24, DYRK3, EDAR, EFNA3, ERMAP,
FAM184A, FAM76A, FBXW4P1, GABRB2, GPR176, GPRIN2, GRAMD1C, GRWD1, H2AC18, H4C6, HDAC11, HOXC4, HOXC5, HPS6, IFI35, IL17RA, JRKL, KREMEN2, KRI1, KRT13, KRT24, LOC390998, LRP2, LRRC61, LSM14B,
LYL1, LZTS3, MAP1S, MCUB, METTL16, MGC12488, MMD, MYL5, NCS1, NECTIN3, NOCT, NOS1AP, NRSN2, NXPE3, OGFRL1, OSMR, PDLIM2, PITX2, PLD2, PLD3, PLPPR1, PNPLA6, PRICKLE3, PRPH, PTPN14,
RETN, RNF2, ROM1, RPL10L, RRAGB, SKI, SLC8B1, SNX15, SOX12, STX1A, SYBU, TAF13, TNFSF9, TRAPPC2, TRMT2A, TRNAU1AP, TTBK2, TYRP1, UPP1, XAB2, YY2, ZBTB48, ZFHX2, ZNF35, ZNF665
